Gene list: CPC006 HCC515 24H-rosiglitazone hydrochloride-80.0
Species: Homo sapiens
Database: Enrichr library LINCS L1000 Chem Pert
Set type: genes differentially expressed after treatment with a drug or compound
Resource: https://clue.io/

Up-regulated or higher (28):
- ARHGAP28 (Rho GTPase activating protein 28)
- ASRGL1 (asparaginase and isoaspartyl peptidase 1)
- BLM (BLM RecQ like helicase)
- C6orf62 (chromosome 6 open reading frame 62)
- CDHR1 (cadherin related family member 1)
- CEP135 (centrosomal protein 135)
- CHRDL1 (chordin like 1)
- CLCNKB (chloride voltage-gated channel Kb)
- CLN3 (CLN3 lysosomal/endosomal transmembrane protein, battenin)
- DYRK1B (dual specificity tyrosine phosphorylation regulated kinase 1B)
- EIF1AX (eukaryotic translation initiation factor 1A X-linked)
- EP300 (EP300 lysine acetyltransferase)
- ERLIN1 (ER lipid raft associated 1)
- FPR3 (formyl peptide receptor 3)
- GNB5 (G protein subunit beta 5)
- INF2 (inverted formin 2)
- ING1 (inhibitor of growth family member 1)
- KBTBD2 (kelch repeat and BTB domain containing 2)
- KIF1B (kinesin family member 1B)
- LSM14A (LSM14A mRNA processing body assembly factor)
- MAP2K2 (mitogen-activated protein kinase kinase 2)
- MNAT1 (MNAT1 component of CDK activating kinase)
- MTMR7 (myotubularin related protein 7)
- NBR1 (NBR1 autophagy cargo receptor)
- NCR3 (natural cytotoxicity triggering receptor 3)
- PTK2B (protein tyrosine kinase 2 beta)
- TBC1D1 (TBC1 domain family member 1)
- TRIM13 (tripartite motif containing 13)

Down-regulated or lower (37):
- ACTR5 (actin related protein 5)
- ADAMTS7 (ADAM metallopeptidase with thrombospondin type 1 motif 7)
- ADGRA2 (adhesion G protein-coupled receptor A2)
- ADGRE3 (adhesion G protein-coupled receptor E3)
- AKT1 (AKT serine/threonine kinase 1)
- AMD1 (adenosylmethionine decarboxylase 1)
- ANKRD2 (ankyrin repeat domain 2)
- APOA1 (apolipoprotein A1)
- ASNS (asparagine synthetase (glutamine-hydrolyzing))
- ASTN1 (astrotactin 1)
- ATP5MJ (ATP synthase membrane subunit j)
- BCL6 (BCL6 transcription repressor)
- BTBD7 (BTB domain containing 7)
- CD86 (CD86 molecule)
- CDC16 (cell division cycle 16)
- CDKN2D (cyclin dependent kinase inhibitor 2D)
- CHRNA4 (cholinergic receptor nicotinic alpha 4 subunit)
- CNOT4 (CCR4-NOT transcription complex subunit 4)
- DCAKD (dephospho-CoA kinase domain containing)
- EED (embryonic ectoderm development)
- EIF4EBP1 (eukaryotic translation initiation factor 4E binding protein 1)
- FOLH1 (folate hydrolase 1)
- FUT2 (fucosyltransferase 2 (H blood group))
- FXYD3 (FXYD domain containing ion transport regulator 3)
- GABRG2 (gamma-aminobutyric acid type A receptor subunit gamma2)
- GP9 (glycoprotein IX platelet)
- GPD2 (glycerol-3-phosphate dehydrogenase 2)
- GPX7 (glutathione peroxidase 7)
- GUCY1A2 (guanylate cyclase 1 soluble subunit alpha 2)
- IFNA14 (interferon alpha 14)
- IKBKE (inhibitor of nuclear factor kappa B kinase subunit epsilon)
- KIF14 (kinesin family member 14)
- SMC4 (structural maintenance of chromosomes 4)
- STX4 (syntaxin 4)
- TIMM17B (translocase of inner mitochondrial membrane 17B)
- TRAM2 (translocation associated membrane protein 2)
- WASF3 (WASP family member 3)
